# CPC004 HA1E 6H-ketorolac tromethamine-10.0

Organism: Homo sapiens
Source: Enrichr library LINCS L1000 Chem Pert
Set type: genes differentially expressed after treatment with a drug or compound
Resource: https://clue.io/

Up-regulated or higher (59):
IDUA, NPM1, BTBD2, OR10J1, B9D2, PVR, NPHP4, PRCP, TRIM13, INO80B, ATXN1, SLC5A6, BABAM2, HUS1, APOA1, ECD, ASGR2, FAM131B, BCL6, ALDH6A1, PRUNE1, NOX1, ZXDB, ISOC1, ZXDC,
INVS, ACTL7A, ADRA2B, KLHL20, PRAMEF11, ANXA7, ZWILCH, ERG, BRCA2, GATA3, KDM4C, HFE, HEMK1, C11orf71, ACO2, ITCH, ABCD3, IGFBP1, CCL5, ZWINT, NR2E3, SPATA6, SMYD3, KDR, GABBR1,
CAPN1, RNF34, INPP5D, OR1D2, PPP1CA, ATP6V0A1, NRG1, ADRA2A, CCDC59

Down-regulated or lower (39):
- ADAMTS8 (ADAM metallopeptidase with thrombospondin type 1 motif 8)
- ADCY2 (adenylate cyclase 2)
- ADGRB1 (adhesion G protein-coupled receptor B1)
- ARID1A (AT-rich interaction domain 1A)
- ATN1 (atrophin 1)
- ATP2B2 (ATPase plasma membrane Ca2+ transporting 2)
- ATXN7L1 (ataxin 7 like 1)
- BAHD1 (bromo adjacent homology domain containing 1)
- BNC1 (basonuclin zinc finger protein 1)
- C19orf53 (chromosome 19 open reading frame 53)
- C6orf62 (chromosome 6 open reading frame 62)
- CAPNS1 (calpain small subunit 1)
- CAPRIN1 (cell cycle associated protein 1)
- CD7 (CD7 molecule)
- CEP164 (centrosomal protein 164)
- CPS1-IT1 (CPS1 intronic transcript 1)
- CRY2 (cryptochrome circadian regulator 2)
- CRYZ (crystallin zeta)
- DDX4 (DEAD-box helicase 4)
- DTNA (dystrobrevin alpha)
- ECHDC1 (ethylmalonyl-CoA decarboxylase 1)
- EED (embryonic ectoderm development)
- FAM149B1 (family with sequence similarity 149 member B1)
- GOLPH3 (golgi phosphoprotein 3)
- GTF2E2 (general transcription factor IIE subunit 2)
- HAVCR1 (hepatitis A virus cellular receptor 1)
- HCG4B (HLA complex group 4B)
- KPNA6 (karyopherin subunit alpha 6)
- MAP3K12 (mitogen-activated protein kinase kinase kinase 12)
- MVB12B (multivesicular body subunit 12B)
- NQO2 (N-ribosyldihydronicotinamide:quinone dehydrogenase 2)
- OR2W1 (olfactory receptor family 2 subfamily W member 1)
- OR7C1 (olfactory receptor family 7 subfamily C member 1)
- PAIP1 (poly(A) binding protein interacting protein 1)
- PTPRF (protein tyrosine phosphatase receptor type F)
- SNHG20 (small nucleolar RNA host gene 20)
- ST6GAL1 (ST6 beta-galactoside alpha-2,6-sialyltransferase 1)
- VIPAS39 (VPS33B interacting protein, apical-basolateral polarity regulator, spe-39 homolog)
- ZNF365 (zinc finger protein 365)
